Organism: Homo sapiens
Source: Enrichr library RNAseq Automatic GEO Signatures Human
Set type: genes differentially expressed between conditions of a GEO RNA-seq study

Up-regulated or higher (250):
PLPPR3 SUPT6H LMNA SRCAP TLNRD1 SH2B3 CST3 MT-CYB TMEM127 UBAP2L AP2A1 TTYH3 CBFA2T3 RAVER1 PRRC2A ATP13A2 FBRS MEX3D TPP1 INCENP CFP NCOR2 FAM43A BAG6 COTL1
FOXP1 TGFB1 ZNF469 HUWE1 MED25 CASC3 MT-ATP8 TNRC18 ADD1 PHLPP1 CTU1 SNX19 ATP13A1 SIPA1 TLN1 IL10RA IGF2R TOB2 ESYT1 CHD4 ATG2A PLBD2 IRF2BP1 VIM IL17RA
STK10 ZC3H18 SEMA4A CIC AP5B1 SLC25A23 PIK3CD SYNPO SETD1A TNS3 ARHGAP1 ATN1 FOXRED2 FLNA MAZ IKZF1 MTND2P28 ZNF319 NOTCH2 PDF MRC2 IRS2 PRRC2B KAT6B SF3A2
TNFSF14 ZNF213 RREB1 CSK CEBPB SEC16A SETD1B PFN1 CTDSP2 ATXN2L MYO9B WASF2 PREX1 CSF1R ENG ZNF385A SLC15A3 NOTCH1 CUX1 ACTB MSN ZYX SERINC2 SRGAP2 PGLS
PPP1R9B CNOT3 BRD4 CDK13 SMARCA4 SRRM2 YLPM1 MTATP6P1 TBL1X CIT HIVEP3 CLASP1 SCAF1 CITED4 ZFP36L2 TBC1D10B MT-CO3 FMNL1 TP53 CYB5R3 NUP214 SNX20 BRD3 ABL1 GATAD2B
MAP1S DYSF ZNF865 B3GALT6 FAM110A FLNB HNRNPUL1 MT-ND5 NUP188 POM121C BAZ2A ZC3H4 PIK3R2 GBF1 PML BCL9L PELP1 ANPEP VARS1 ZNF609 CTD-2576F9.1 MT-ND4 PRPF8 RERE GAL
INPP5D APBB1IP MKI67 SF3A1 FURIN ATP1A3 ZDHHC24 MMP25 MEF2D MT-ND2 SRRM1 THBD WNK1 AHNAK STIM1 ZC3H3 MRTFA SOX18 LRP5 MT-ND1 TMEM160 CIZ1 CCDC69 RBM15B NUMA1
BICRA GTF3C1 FBRSL1 FAM89B ITGAL CTB-50L17.10 FASN H1-10 B3GNT7 PRMT2IP CTSD DCAF7 NFATC2 SKI NCOA6 EPN1 CHERP SCAF4 DPP9 CCDC97 SPTAN1 KHSRP POLR2A CREBBP FOXP4
MTCL2 MYH9 UBN1 MICAL2 FCHO1 SPI1 WAS CCNK PRKCD UBR4 H2AX SDF4 AKNA PEAK3 CEBPA PPRC1 PI4KA CNNM3 ZMIZ1 PITX1 MT-ND6 ADGRA2 HCFC1 MT-ATP6 SH2B2
IDS ARID1A ETS2 CTDNEP1 TCOF1 RNF126 JUND CBX5 EP300 CX3CR1 MAP7D1 RUNX3 MARVELD1 PRR12 ACTN4 SACK1H MDC1 LARP1 PLEC MYADM SPN ZBTB7A MT-CO2 INTS1 NECTIN1

Down-regulated or lower (250):
RPL31, TRUB1, RPP30, LYPLAL1, HIBCH, METTL5, RPL9, COX7C, PPIE, CYSLTR1, USP45, HMGB1P5, RPE, AC004076.7, S100A8, MRPS18C, CBX3, ABHD10, PTPN22, C1orf52, SMIM30, UCHL3, SUB1, ATP5MG, SRGN,
CEPT1, HIBADH, GCA, C4orf46, GLRX, GLS, FKBP3, PSMC6, MRPL35, FSD2, IMMP1L, ZNF569, ENY2, NDUFA1, CNIH1, LSM8, GPN3, COXFA4, RPS27, EIF4A2, SDHAF3, AC068533.7, EXOSC9, C1D, NDUFB3,
RGS16, CCNH, DDX1, RPS29, ATG5, DTD2, RPL22L1, ZNG1C, RAP1B, SVIP, UBE2K, EEF1A1P11, NPIPA7, NAE1, FAR1, RPL39, SELENOF, ARL5B, KIF3A, GGH, MAPK8, MOCS2, TRNT1, ACAT1, CHML,
BBS7, ZNF254, OAT, ATP5F1E, SNRPG, ACTR6, MRPL36, NXF3, TSLIG1, CMC2, STAG3L4, PRPF39, DNA2, GK, ELOC, COX7A2, ATP5PF, PPA2, PFDN5, CISD2, TIA1, BOLA3, EIF4E, TPRKB, POLR2H,
RUMY4, FEZ2, LSM5, TRMT11, EEF1E1, UBE2E1, CCNC, TXNDC9, NGDN, GNL3, TMEM126B, SCOC, ITGB3BP, NOL11, BCCIP, CLEC2B, NUDCD2, SPTSSA, HSPE1, RPS27L, ORMDL1, SELENOT, ATP5PO, CIPC, GTF2H2C_2,
TMEM106C, TOMM5, TMED7, GALNT1, FBXO22, DCUN1D1, HEATR3, UFM1, SUGT1, CGRRF1, SNRPE, BET1, DIMT1, SUCLA2, DMAC1, NAPG, ACTR3, CZIB, SESN3, MRPS21, CHUK, USP15, RPAP3, CCT8, ATP5MK,
CTD-2021K4.1, ATP5F1C, PPP1R14BP3, PUM3, DDX3Y, MCTS1, HAUS1, PRDX1, MZT1, COX7B, TEFM, PSMA2, PFDN4, NMD3, TPI1P1, EMG1, TRIAP1, ZRANB2, TMEM59, HIGD1A, PRPSAP2, PSMD10, TIMM23, CAPZA2, ZFAND1,
DEPDC1B, LSM1, RSL24D1, ERGIC2, SCP2, NPM1P32, PSMC1P1, CARNMT1, CHCHD1, PPA1, COX6C, LIN7C, SF3B6, PCMT1, OTUD6B, TIMM17A, CKS2, SPDL1, CCT2, PSMA3, NIT2, CNPY2, RANBP6, ZNF26, MTX2,
POLR2K, TWF1, PDZD11, ZNF670, HINT1, SENP3-EIF4A1, NAA38, TTC33, PET100, ZDHHC17, WDR75, TEN1-CDK3, COPS5, C5orf15, BOLA2, CACNA2D3, CYCS, CTC-454I21.3, UBA3, COPS2, INO80B-WBP1, MORF4L2, CYB5R4, MRPL50, CHORDC1,
NFYB, ZNF17, VMP1, GNG10, TXNDC17, PCLAF, WNT10B, TMX3, MAD2L1, PIGK, TMEM50B, PI4K2B, NDUFA5, MRPL30, DDX5, LRRC40, SBDS, RPL34, ZNF302, TMEM167A, TMEM14B, TVP23B, UBE2D1, TMEM258, FANCL

Gene set: Flt3-Itd Flt3 Inhibitors Hours GSE121272 1
Study: GSE121272
